Organism: Homo sapiens
Source: Enrichr library LINCS L1000 Chem Pert
Set type: genes differentially expressed after treatment with a drug or compound
Resource: https://clue.io/

Up-regulated or higher (99):
ACKR3, HSPA6, GLUL, MXRA5, HDAC9, SWAP70, IER5, FZD5, SLC34A2, CXADR, ADM, RORA, SCG5, IDO1, NAV2, EGR1, PARM1, SQOR, ATF3, NRCAM, ANGPTL2, MAFB, CFB, CHI3L1, SOCS2,
FAM107A, GADD45B, PTGS1, SYK, TRIM22, CHAC1, TNFSF4, HSPA1A, DPP4, CCL8, RCBTB2, PTN, ERBB4, CD83, RGS5, PIK3CA, RSAD2, LMO3, SULF1, PEG10, LOC100505650, PELI1, NMRK1, CXCL10, TRDV3,
ZNF91, EXPH5, ZNF331, CCL4, SLC7A8, ZNF423, PEG3, BRD2, GATAD1, HLA-DQA1, RND3, RGCC, FTH1, PPP1R9A, CASP1, IGL, CDC50B, LYN, CADM1, RUNX1T1, SPINT1, SAMSN1, BTG2, CCL20, CXCL8,
CD44, TRD, TRPS1, CFLAR, LAMP3, KYNU, SUSD4, S100A8, IL1R1, SOX17, GPRASP1, XIST, H2BC5, SCGB2A2, PDZK1IP1, SCGB2A1, PTGER4, HMOX1, MAFF, DENND1B, GCH1, RGS16, MYL9, ASS1

Down-regulated or lower (59):
- TYMS (thymidylate synthetase)
- KIF20A (kinesin family member 20A)
- ECI2 (enoyl-CoA delta isomerase 2)
- MIA (MIA SH3 domain containing)
- VCAN (versican)
- EFEMP1 (EGF-like fibulin extracellular matrix protein 1)
- CEMIP2 (cell migration inducing hyaluronidase 2)
- PPARG (peroxisome proliferator activated receptor gamma)
- TM4SF1 (transmembrane 4 L six family member 1)
- CCNA2 (cyclin A2)
- MELK (maternal embryonic leucine zipper kinase)
- MAGEA6 (MAGE family member A6)
- TUBB (tubulin beta class I)
- MAGEA12 (MAGE family member A12)
- GNAI2 (G protein subunit alpha i2)
- RRM2 (ribonucleotide reductase regulatory subunit M2)
- PSPH (phosphoserine phosphatase)
- ANXA5 (annexin A5)
- TGFBI (transforming growth factor beta induced)
- MET (MET proto-oncogene, receptor tyrosine kinase)
- SATB1 (SATB homeobox 1)
- DPYSL2 (dihydropyrimidinase like 2)
- STMN1 (stathmin 1)
- S100A10 (S100 calcium binding protein A10)
- DAG1 (dystroglycan 1)
- CHPT1 (choline phosphotransferase 1)
- S100A4 (S100 calcium binding protein A4)
- MAGEA3 (MAGE family member A3)
- CSGALNACT1 (chondroitin sulfate N-acetylgalactosaminyltransferase 1)
- TOP2A (DNA topoisomerase II alpha)
- TSPAN8 (tetraspanin 8)
- ACTN1 (actinin alpha 1)
- ALCAM (activated leukocyte cell adhesion molecule)
- SERPINE2 (serpin family E member 2)
- CDC20 (cell division cycle 20)
- B3GNT1
- PRSS23 (serine protease 23)
- CIT (citron rho-interacting serine/threonine kinase)
- PPP3CA (protein phosphatase 3 catalytic subunit alpha)
- POLE2 (DNA polymerase epsilon 2, accessory subunit)
- TSPAN13 (tetraspanin 13)
- ITGA6 (integrin subunit alpha 6)
- PLAT (plasminogen activator, tissue type)
- TCN1 (transcobalamin 1)
- CDC25B (cell division cycle 25B)
- APLP2 (amyloid beta precursor like protein 2)
- BIRC5 (baculoviral IAP repeat containing 5)
- ERBB3 (erb-b2 receptor tyrosine kinase 3)
- PXMP2 (peroxisomal membrane protein 2)
- PKM (pyruvate kinase M1/2)
- CEACAM6 (CEA cell adhesion molecule 6)
- KDM1A (lysine demethylase 1A)
- FGF13 (fibroblast growth factor 13)
- S100P (S100 calcium binding protein P)
- HDAC1 (histone deacetylase 1)
- CAPNS1 (calpain small subunit 1)
- CYP1B1 (cytochrome P450 family 1 subfamily B member 1)
- DKK1 (dickkopf Wnt signaling pathway inhibitor 1)
- SPARC (secreted protein acidic and cysteine rich)

Gene list: LJP005 A375 24H-PHA-665752-10
